Organism: Homo sapiens
Source: Enrichr library L1000 Kinase and GPCR Perturbations
Set type: genes differentially expressed after knockdown, knockout, mutation or overexpression of the named gene
Resource: https://clue.io/

Up-regulated or higher (300):
AAAS, ABL1, ABRAXAS2, ACOX3, ADAMTS7, ADAMTS9, ADARB2, ADRB1, AGPAT2, ALOX12B, ALPP, ANGPTL7, ANKHD1, ANKRD53, ANKS1B, ANTXR1, APH1A, ARF6, ARFRP1, ARHGEF16, ARHGEF4, ARMH3, ARNT, ARVCF, ASB9,
ASPH, ATP10A, ATP1A3, B9D2, BAZ1B, BBX, BORCS6, BRF1, BRSK2, BTBD7, BTNL2, BTRC, C22orf31, CBARP, CBL, CBLB, CCDC40, CCDC9, CD72, CDH22, CDK13, CDKN1A, CLOCK, CLTB, CLUL1,
CNOT4, COL10A1, CROCCP3, CRYGC, CSDC2, CSNK1A1, CSNK1G1, CSPP1, CXCR2, CXXC1, DAZAP2, DCAF4, DDIT4, DDX17, DEGS1, DLGAP2, DMP1, DNAAF11, DNAJB12, DRC4, DRD4, DTX2P1-UPK3BP1-PMS2P11, DUOX2, DUX4L8, DYRK1B,
ECPAS, ELMO3, ELOVL5, ENTPD3, EPN1, EXOG, FA2H, FBXL18, FBXW11, FKBP8, FOXN3, G3BP1, GABRA2, GAL, GALK2, GCA, GFRA2, GFRA3, GINS4, GLO1, GNG11, GNRH2, GOLGA2, GPR37L1, GPR39,
GPR6, GRM3, GSN, GSTCD, H1-1, HIF1AN, HLCS, HMGA1, HNRNPD, HNRNPU, HNRNPUL2, HOXA6, HOXC13, HSF2BP, HTR1A, HTR1E, IARS1, ICE2, IER3, INSIG2, JAK3, KANSL3, KAZN, KCNA2, KCTD7,
KIF17, KIFC1, KIR2DL4, KIR3DX1, KLHL9, KMT2D, KRT38, LAS1L, LCMT2, LCN1, LHX5, LIMA1, LIN7A, LINC00115, LINC00588, LOC730227, LRRC37A3, MARCO, MAX, MC1R, MELK, MEP1B, MINDY3, MPST, MRPS16,
MTTP, MYBPC3, N4BP1, NACA4P, NCR2, NECTIN1, NFIL3, NFKB2, NFYB, NGLY1, NIPA2, NMUR1, NOCT, NOVA2, NPFF, NPPB, NR6A1, NUBPL, NUDCD3, NUDT18, NUDT7, NUMA1, OPRL1, OR1G1, OSBPL2,
OSBPL7, P2RY2, PABPC3, PBRM1, PCDHA5, PDCD6, PDGFA, PDX1, PFKL, PHAF1, PHC2, PHF2, PIERCE1, PIGA, PLA2G2F, PLCE1, PLEKHA8P1, PLPP2, PNMA2, POU2F2, PRDM16, PRKAG2, PRM1, PRR5, PSMB4,
PTP4A1, PTPN3, R3HDM1, R3HDM2, RAB13, RAB23, RAD51D, RAE1, RALGDS, RARA, RFX1, RGR, RGSL1, RHBDF1, RIPK1, RPL23, RPL23AP53, RPS2P45, RSPH6A, RUNX1, RUNX2, SAFB, SAMD4B, SCAND2P, SCARA3,
SCN1A, SETDB1, SH3BP5, SH3PXD2A, SIAH1, SIGMAR1, SIK3, SLC15A2, SLC16A8, SLC26A1, SLC6A9, SLC8B1, SMARCE1, SNAI1, SNRNP35, SNTB2, SPAG8, SPIDR, SPMAP2, SPP1, STAB2, STOML2, SUPT16H, TADA3, TBC1D10B,
TERT, TEX13A, THRAP3, TIAM1, TKFC, TMEM164, TMEM87A, TOM1L2, TOMM70, TRADD, TRIO, TRIOBP, TRPM4, TSFM, TSPAN13, TTC27, TTC33, TTF1, TTLL5, TUBB1, TUBGCP2, TUT7, TXN, TXNL1, UBAP2L,
UBXN1, VCP, VPS13D, VPS33A, VPS35, VWA7, WASHC4, WDR76, WRNIP1, WWP2, XYLB, YTHDC1, ZBTB5, ZCCHC14, ZER1, ZFAND5, ZFR2, ZFYVE21, ZNF135, ZNF282, ZNF304, ZNF562, ZNF7, ZNF783, ZNF839

Down-regulated or lower (300):
ABCA4, ACAP2, ADAMTS20, ADARB1, ADGRB3, AHCYL1, AIRIM, AKIRIN2-AS1, ALG13, ALK, AMPD2, ANKRD46, ANP32CP, AP1B1, APPBP2, ARFIP2, ARMCX2, ATAD5, ATF7, ATP5F1D, BAD, BLVRA, C1orf35, CACNG1, CARMIL1,
CARTPT, CCDC33, CCNB1, CCNB2, CD207, CD36, CD40, CDC20, CDC25B, CDK10, CDK4, CENPM, CIRSR, CLDN6, CLEC4E, CLK3, CLUHP3, CNR2, COA7, COG2, COLEC10, COX10, CPA2, CRYBB1, CRYGB,
CSTF1, CT62, CTSA, CTSL, CYC1, CYLC1, DAP, DCK, DDI2, DHODH, DIP2C, DMWD, DOK3, ECEL1, ECI1, EDN1, EEF1B2, EEF1G, EIF4H, ENOPH1, ERCC8, ESS2, EXOC6B, FAAP100, FAM76A,
FASLG, FAT1, FBXL6, FBXO22, FERRY3, FGF16, FGF22, FHL2, FNTA, FOXE3, GABRP, GAGE1, GCAT, GHRH, GIGYF2, GINS3, GIPC2, GNAI3, GNAT1, GP5, GPATCH4, GPR173, GPR27, GRIK2, GRIN2B,
GTF2E1, GTF2F1, GYPE, H4C11, HBBP1, HCN4, HEATR6, HMBS, HPN, HRC, HSPBP1, HTR1F, HTR2C, IFNA10, INSL4, INTS11, ITGA7, ITGB5, KATNIP, KCNE1, KDELR1, KIDINS220, KIF2C, KLF1, KPNA2,
KPNA3, KRT37, LCOR, LCP2, LFNG, LINC00652, LNPEP, LRRC14, LRTM1, LSM12, LSM7, MAD2L1BP, MAN1A2, MAN2C1, MASP1, MCCC2, MIF, MORC1, MSR1, MTFR1, MTMR6, MTMR8, MTOR, MYNN, MYO19,
MYOZ3, NAA11, NEFM, NFATC4, NIPSNAP1, NKAPD1, NKX2-5, NLGN1, NRTN, NSUN7, NUP85, NUP88, OBI1, OPA1, OR2B6, OR2H2, P2RX6, P4HTM, PAX3, PCDHGB5, PCNX4, PDE1C, PDE6B, PDE6D, PDK2,
PF4V1, PGAP6, PGP, PGRMC1, PHKB, PIP4K2B, PITX2, PMS2P3, PNLIPRP1, PPAT, PPIAL4A, PPIEL, PPP1R7, PPP2R1B, PPP2R2D, PPP2R5A, PPP4R2, PRDM9, PRPF31, PSMC2, PTDSS2, PTGER2, PYHIN1, QTRT2, RABGGTB,
RAD51AP1, RAD54L, RFX3, RHBDD3, RHO, RIOK2, RIOK3, RIPK2, ROBO4, RPL13, RPL13A, RPL21, RPL23A, RPL27, RPL34, RPL7A, RPLP0, RPS18, RPS3, RPS6, RRAS, RWDD2A, SAA3P, SART3, SCLY,
SCRN1, SDHB, SDHD, SEC24B, SEZ6L, SHANK2, SIGLEC6, SIGLEC7, SIRPB1, SIRT2, SKIC3, SLC28A2, SLC66A1, SLC8A1, SLC9A1, SMAD4, SMG6, SNX16, SOCS2, SP100, SP4, SPHK2, ST13, STIM1, STRADA,
TAF1A, TCERG1, TDP2, TDRD3, TGS1, TIMELESS, TIMM22, TIMM44, TIMM9, TIPARP, TLR1, TMED5, TMEM184C, TMEM242, TMPRSS6, TMSB15B, TNFSF11, TNNT3, TRIM5, TRMT1, TSR3, TSSC4, TSSK2, TTI2, TTN,
UBA3, UBE3A, UBR4, UCKL1, USH2A, VPS28, VWA8, WARS2, WDR41, WDR45B, WDR55, WSCD1, XPA, YIPF6, YKT6, ZBTB14, ZFP64, ZKSCAN4, ZNF215, ZNF318, ZNF322P1, ZNF35, ZNF507, ZSCAN26, ZWINT

Set: MCHR2 knockdown 96h PC3
